CPC019 HT29 6H-BRD-K00627859-10.0
Homo sapiens, Enrichr library LINCS L1000 Chem Pert

Set type: genes differentially expressed after treatment with a drug or compound
Resource: https://clue.io/

Up-regulated or higher (67):
- ABCC3 (ATP binding cassette subfamily C member 3)
- ACADL (acyl-CoA dehydrogenase long chain)
- ARFGAP1 (ARF GTPase activating protein 1)
- ATP8B3 (ATPase phospholipid transporting 8B3)
- ATRX (ATRX chromatin remodeler)
- BACE2 (beta-secretase 2)
- BAX (BCL2 associated X, apoptosis regulator)
- CACYBP (calcyclin binding protein)
- CAPN9 (calpain 9)
- CCNA2 (cyclin A2)
- CD3E (CD3 epsilon subunit of T-cell receptor complex)
- CDC20 (cell division cycle 20)
- CEP68 (centrosomal protein 68)
- CLU (clusterin)
- COPB2 (coat protein complex I subunit beta 2)
- CREBL2 (cAMP responsive element binding protein like 2)
- CRISP1 (cysteine rich secretory protein 1)
- CTSS (cathepsin S)
- CYB5B (cytochrome b5 type B)
- CYLD (CYLD lysine 63 deubiquitinase)
- DAG1 (dystroglycan 1)
- DDX27 (DEAD-box helicase 27)
- DECR2 (2,4-dienoyl-CoA reductase 2)
- DENND1A (DENN domain containing 1A)
- DHRS12 (dehydrogenase/reductase 12)
- DLK2 (delta like non-canonical Notch ligand 2)
- DNAH3 (dynein axonemal heavy chain 3)
- DNMT3L (DNA methyltransferase 3 like)
- DSG2 (desmoglein 2)
- DST (dystonin)
- EDA (ectodysplasin A)
- ELK1 (ETS transcription factor ELK1)
- ENSA (endosulfine alpha)
- EPRS1 (glutamyl-prolyl-tRNA synthetase 1)
- EPS15L1 (epidermal growth factor receptor pathway substrate 15 like 1)
- FBXO24 (F-box protein 24)
- FGF8 (fibroblast growth factor 8)
- FIS1 (fission, mitochondrial 1)
- FLT1 (fms related receptor tyrosine kinase 1)
- FZD9 (frizzled class receptor 9)
- GABBR1 (gamma-aminobutyric acid type B receptor subunit 1)
- GALR2 (galanin receptor 2)
- GAPDH (glyceraldehyde-3-phosphate dehydrogenase)
- GAR1 (GAR1 ribonucleoprotein)
- GGA1 (golgi associated, gamma adaptin ear containing, ARF binding protein 1)
- GRIN2D (glutamate ionotropic receptor NMDA type subunit 2D)
- HLA-F-AS1 (HLA-F antisense RNA 1)
- HMOX2 (heme oxygenase 2)
- HSPH1 (heat shock protein family H (Hsp110) member 1)
- IGHM (immunoglobulin heavy constant mu)
- IKBKB (inhibitor of nuclear factor kappa B kinase subunit beta)
- LAMA3 (laminin subunit alpha 3)
- MCOLN1 (mucolipin TRP cation channel 1)
- MELK (maternal embryonic leucine zipper kinase)
- MIA2 (MIA SH3 domain ER export factor 2)
- MPC2 (mitochondrial pyruvate carrier 2)
- NOSIP (nitric oxide synthase interacting protein)
- PROS1 (protein S)
- PTPN12 (protein tyrosine phosphatase non-receptor type 12)
- RUFY3 (RUN and FYVE domain containing 3)
- SDHAF3 (succinate dehydrogenase complex assembly factor 3)
- SPACA9 (sperm acrosome associated 9)
- SYTL2 (synaptotagmin like 2)
- TAF7L (TATA-box binding protein associated factor 7 like)
- TJP1 (tight junction protein 1)
- TSC22D3 (TSC22 domain family member 3)
- ZNF821 (zinc finger protein 821)

Down-regulated or lower (42):
- NOC2L (NOC2 like nucleolar associated transcriptional repressor)
- CEP57 (centrosomal protein 57)
- KCND3 (potassium voltage-gated channel subfamily D member 3)
- YJU2 (YJU2 splicing factor homolog)
- RFC2 (replication factor C subunit 2)
- ASAP2 (ArfGAP with SH3 domain, ankyrin repeat and PH domain 2)
- LILRB3 (leukocyte immunoglobulin like receptor B3)
- CALML5 (calmodulin like 5)
- KCNJ12 (potassium inwardly rectifying channel subfamily J member 12)
- MYO1F (myosin IF)
- URI1 (URI1 prefoldin like chaperone)
- KIF15 (kinesin family member 15)
- LOC100170939
- LPGAT1 (lysophosphatidylglycerol acyltransferase 1)
- PGGT1B (protein geranylgeranyltransferase type I subunit beta)
- NUSAP1 (nucleolar and spindle associated protein 1)
- EXTL3 (exostosin like glycosyltransferase 3)
- EXOSC4 (exosome component 4)
- CACNB3 (calcium voltage-gated channel auxiliary subunit beta 3)
- ZNF10 (zinc finger protein 10)
- OR7A5 (olfactory receptor family 7 subfamily A member 5)
- IL16 (interleukin 16)
- METTL4 (methyltransferase 4, N6-adenosine)
- CISD1 (CDGSH iron sulfur domain 1)
- DBP (D-box binding PAR bZIP transcription factor)
- DPF2 (double PHD fingers 2)
- DLG3 (discs large MAGUK scaffold protein 3)
- RNMT (RNA guanine-7 methyltransferase)
- PRR15L (proline rich 15 like)
- BAHCC1 (BAH domain and coiled-coil containing 1)
- ITCH (itchy E3 ubiquitin protein ligase)
- PLCB3 (phospholipase C beta 3)
- AASS (aminoadipate-semialdehyde synthase)
- CROCCP3 (CROCC pseudogene 3)
- ARHGAP25 (Rho GTPase activating protein 25)
- INHBE (inhibin subunit beta E)
- RPAP1 (RNA polymerase II associated protein 1)
- AATF (apoptosis antagonizing transcription factor)
- SLC19A4P (solute carrier family 19 member 4, pseudogene)
- CUL9 (cullin 9)
- BMP4 (bone morphogenetic protein 4)
- STAT5B (signal transducer and activator of transcription 5B)
